Organism: Homo sapiens
Source: Enrichr library LINCS L1000 Chem Pert
Set type: genes differentially expressed after treatment with a drug or compound
Resource: https://clue.io/

Up-regulated or higher (66):
- CYP2W1 (cytochrome P450 family 2 subfamily W member 1)
- DNTTIP2 (deoxynucleotidyltransferase terminal interacting protein 2)
- GRID2 (glutamate ionotropic receptor delta type subunit 2)
- NRG1 (neuregulin 1)
- NPAT (nuclear protein, coactivator of histone transcription)
- PRDX2 (peroxiredoxin 2)
- HUNK (hormonally up-regulated Neu-associated kinase)
- ASAP2 (ArfGAP with SH3 domain, ankyrin repeat and PH domain 2)
- MNAT1 (MNAT1 component of CDK activating kinase)
- UBE2C (ubiquitin conjugating enzyme E2 C)
- PRAMEF11 (PRAME family member 11)
- CYP3A43 (cytochrome P450 family 3 subfamily A member 43)
- TBC1D1 (TBC1 domain family member 1)
- TCF3 (transcription factor 3)
- ASRGL1 (asparaginase and isoaspartyl peptidase 1)
- CDH3 (cadherin 3)
- COPS7B (COP9 signalosome subunit 7B)
- CCNC (cyclin C)
- EIF4B (eukaryotic translation initiation factor 4B)
- IGFBP2 (insulin like growth factor binding protein 2)
- IGFBP1 (insulin like growth factor binding protein 1)
- PRB1 (proline rich protein BstNI subfamily 1)
- RBM15B (RNA binding motif protein 15B)
- CMPK1 (cytidine/uridine monophosphate kinase 1)
- PDIA6 (protein disulfide isomerase family A member 6)
- ARHGEF18 (Rho/Rac guanine nucleotide exchange factor 18)
- THAP11 (THAP domain containing 11)
- SNCA (synuclein alpha)
- NALF2 (NALCN channel auxiliary factor 2)
- EPHX2 (epoxide hydrolase 2)
- CLEC11A (C-type lectin domain containing 11A)
- CLIP1 (CAP-Gly domain containing linker protein 1)
- BCAT2 (branched chain amino acid transaminase 2)
- FAM13B (family with sequence similarity 13 member B)
- CBLL1 (Cbl proto-oncogene like 1)
- COPS8 (COP9 signalosome subunit 8)
- C2CD5 (C2 calcium dependent domain containing 5)
- PRNP (prion protein (Kanno blood group))
- CXXC1 (CXXC finger protein 1)
- JUN (Jun proto-oncogene, AP-1 transcription factor subunit)
- GABRA6 (gamma-aminobutyric acid type A receptor subunit alpha6)
- SLC27A3 (solute carrier family 27 member 3)
- DOCK6 (dedicator of cytokinesis 6)
- CPA4 (carboxypeptidase A4)
- ENDOU (endonuclease, poly(U) specific)
- CA14 (carbonic anhydrase 14)
- CCL25 (C-C motif chemokine ligand 25)
- HSD17B11 (hydroxysteroid 17-beta dehydrogenase 11)
- PLXND1 (plexin D1)
- RAB3GAP1 (RAB3 GTPase activating protein catalytic subunit 1)
- PTK2B (protein tyrosine kinase 2 beta)
- ADA (adenosine deaminase)
- ADH5 (alcohol dehydrogenase 5 (class III), chi polypeptide)
- MTMR1 (myotubularin related protein 1)
- ESR1 (estrogen receptor 1)
- ATXN1 (ataxin 1)
- ADCY2 (adenylate cyclase 2)
- CHML (CHM like Rab escort protein)
- PPP2R3B (protein phosphatase 2 regulatory subunit B''beta)
- ATP6V0C (ATPase H+ transporting V0 subunit c)
- AAK1 (AP2 associated kinase 1)
- MAIP1 (matrix AAA peptidase interacting protein 1)
- AMACR (alpha-methylacyl-CoA racemase)
- CPNE3 (copine 3)
- AFF1 (ALF transcription elongation factor 1)
- ADAMTS8 (ADAM metallopeptidase with thrombospondin type 1 motif 8)

Down-regulated or lower (40):
- MTCL1 (microtubule crosslinking factor 1)
- ERAP1 (endoplasmic reticulum aminopeptidase 1)
- CSNK1G2 (casein kinase 1 gamma 2)
- FERMT2 (FERM domain containing kindlin 2)
- ETV5 (ETS variant transcription factor 5)
- USP22 (ubiquitin specific peptidase 22)
- ANGPT2 (angiopoietin 2)
- DTNA (dystrobrevin alpha)
- PIK3R3 (phosphoinositide-3-kinase regulatory subunit 3)
- ITGB5 (integrin subunit beta 5)
- ADGRB3 (adhesion G protein-coupled receptor B3)
- COPZ2 (coat protein complex I subunit zeta 2)
- FAM53B (family with sequence similarity 53 member B)
- HAVCR1 (hepatitis A virus cellular receptor 1)
- H2BC8 (H2B clustered histone 8)
- TSPOAP1 (TSPO associated protein 1)
- ECEL1 (endothelin converting enzyme like 1)
- PPP1R17 (protein phosphatase 1 regulatory subunit 17)
- IL16 (interleukin 16)
- GPRASP3 (G protein-coupled receptor associated sorting protein family member 3)
- PRKCI (protein kinase C iota)
- RAB3GAP2 (RAB3 GTPase activating non-catalytic protein subunit 2)
- ANKLE2 (ankyrin repeat and LEM domain containing 2)
- HESX1 (HESX homeobox 1)
- CEP57 (centrosomal protein 57)
- EHD1 (EH domain containing 1)
- GPR88 (G protein-coupled receptor 88)
- ARHGDIA (Rho GDP dissociation inhibitor alpha)
- CDK10 (cyclin dependent kinase 10)
- CASP6 (caspase 6)
- ARTN (artemin)
- ATP5PO (ATP synthase peripheral stalk subunit OSCP)
- COL4A1 (collagen type IV alpha 1 chain)
- MTMR7 (myotubularin related protein 7)
- BLOC1S1 (biogenesis of lysosomal organelles complex 1 subunit 1)
- CAPN6 (calpain 6)
- SNHG20 (small nucleolar RNA host gene 20)
- PRR5 (proline rich 5)
- GIT2 (GIT ArfGAP 2)
- ATP5MG (ATP synthase membrane subunit g)

Set: CPC015 A375 6H-fipronil-10.0
